# lmo4 17452977 mcf7 lof human gpl570 gds2789

Organism: Homo sapiens
Source: Enrichr library TF-LOF Expression from GEO
Set type: genes differentially expressed after knockdown, knockout, mutation or overexpression of the named gene
Resource: http://www.ncbi.nlm.nih.gov/geo/

Up-regulated or higher (296):
1565876_X_AT, 217329_X_AT, 217671_AT, 220708_AT, 236494_X_AT, 238944_AT, 240160_X_AT, 241633_X_AT, 242347_AT, 244464_AT, AA033987, AA644452, AA693937, AA702305, AA749202, AA778674, AA814415, AB007966, ABCC5, ABTB1, ADAMTS13, ADAMTS6, ADCY1, AF075045, AF085988,
AF116601, AF130047, AF143878, AGAP10P, AGAP4, AI343931, AI631201, AI679024, AI688631, AI733198, AI761584, AI806583, AI911173, AI916284, AIF1, AK022063, AK022804, AK025156, AK026195, AK093927, AKR1D1, AL049434, AL049919, AL080082, AL832062,
AL832093, ALPL, ANKHD1-EIF4EBP3, ANKS1B, APOL1, ARHGEF38, ARID5B, ATP2B2, AU144328, AU145749, AV693734, AW137804, AW296118, AW340987, AW382006, AW628665, AW665375, AW836210, AW966903, AW973410, BC012429, BC028044, BC028913, BC030117, BC035108,
BC035629, BC036546, BC037796, BC038530, BC038554, BC039377, BC039537, BC041344, BC042562, BCL6, BE886165, BE891071, BF223007, BF433103, BF507638, BF510521, BG200397, BG205347, BG290650, BI598831, BMPR2, BQ024796, BSG, BTN2A3P, BU680365,
C19orf12, C19orf48P, CALCA, CASZ1, CCL8, CCND3, CFAP74, CHRFAM7A, CHTOP, CLEC2L, CNTD1, CWF19L2, CYRIA, DDIT4, DDX11, DELE1, DOCK5, DPP3, DPYSL4, E2F2, ECHDC2, EFCAB6, ELN, EXD3, FAM169A,
FAM174B, FAM20C, FAM219B, FANCF, FBLN2, FBXL20, FCAR, FCGR1A, FCRL2, FER1L4, FLJ30901, FNBP1, FRG1BP, G3BP1, GAPVD1, GAREM1, GNG3, GNMT, GTPBP1, HBA2, HHLA2, HMCN2, HNRNPA1, HPYR1, HTR2A,
HUWE1, IBA57, IGDCC4, IL1A, IP6K2, IPO11, ITGA8, KIAA1652, KLHL3, KLRB1, KRT7, KRT79, LINC00482, LINC00622, LINC00899, LINC00955, LINC02716, LINC02961, LOC100129603, LOC100129637, LOC100129726, LOC100133116, LOC100287497, LOC100288221, LOC100505501,
LOC100505718, LOC100505801, LOC100506234, LOC100506235, LOC100506251, LOC100506480, LOC100506834, LOC142937, LOC283731, LOC388692, LOC645513, LOC728804, LRRFIP1, LRRTM1, M85292, MACROD2, MAGI1, MAPK8IP3, MBD6, MED11, MORC2, MOS, MPP3, MPRIP, MRI1,
MROH6, MSH3, N72610, NADSYN1, NAPB, NEDD1, NETO1, NF1, NIPA2, NSMCE4A, NSUN4, OBSCN, OGFOD2, OR51B5, PABIR3, PAQR8, PAX8, PC, PDE11A, PDS5B, PF4, PGAP2, PLN, PLXNB1, PPP2R3C,
PPP2R5E, PRDM6, PRKAG2-AS1, PRTG, PTMS, PTPRE, R61857, RAB6B, RALGAPA2, RANGAP1, RBSN, RELN, RTF2, RTL3, RUNX1, SACS-AS1, SALL1, SAMD11, SAMSN1, SEC16B, SIX2, SKIC2, SLC24A1, SLC2A13, SLC49A3,
SLC4A8, SLC9A5, SLF2, SMIM3, SMPD3, SOX30, SPATA6, SPTLC2, SRC, SRD5A2, SRSF12, STRN, STXBP5L, SYNE1, SYNE2, TADA1, TAF1, TCL6, TET2, TGFB1, TGFBRAP1, TMSB15B, TOM1L2, TOMM34, TPCN2,
TPT1-AS1, TRPV6, TSHZ2, TTC3, TTLL4, U2AF1, UBASH3B, UBE2I, UBXN10, VNN2, VRK3, WDR33, WDR73, WWOX, X79985, ZHX3, ZNF44, ZNF594, ZNF660, ZNF783, ZZEF1

Down-regulated or lower (144):
PTPMT1 GOLGA4 AW452551 COIL ATG12 ZNF804A COPS4 AIMP2 BNIP1 RNGTT PSMC4 IGH AW291591 AK023891 RPLP2 PSMC5 SNORA71A TWF1 BC041981 ZNF91 CSNK1A1 UGT2A3 MYNN ASPDH AI939373
NDFIP2 AU145203 DCAF1 ZC3H15 ACTR10 SLC6A2 AF339821 AI052308 BC034605 LOC100286993 FLYWCH2 ZNF174 SERINC3 NFATC3 DPM1 LOC100289019 ORMDL2 FRMD7 NDUFS1 AI810826 EBF1 CHCHD1 AA702961 JADE2 220906_AT
TMEM71 THADA GRIK5 DDX5 ANGEL2 TMEFF2 221243_S_AT TATDN1 CGA NXF2 AA766458 EIF4G2 MAD2L1BP SORBS2 AW298731 TK2 NAA20 ABCA3 PELO DHRS7B C2orf68 ALG2 ZDHHC17 BE501559 ARFGEF2
ZNF382 RAB3GAP1 SH3GLB1 SYT17 SCAND2P NCR3 FAM149B1 CHMP5 AK074468 TRD AA682534 MMD2 JARID2 SSH1 RAB32 UBE2H ZNF140 PSEN1 SLC25A17 RNF14 RMP64 AU146585 FEM1A YRDC SEPTIN5
RBBP6 SQSTM1 AI123939 CCDC120 SLC22A7 H53285 240355_AT FBXO21 GPR135 231365_AT NDUFS3 ZBTB11 ELOA UBE2B NXPE1 DIS3L2 CNDP2 MCPH1 BC043223 SPARC AA045088 TRIM2 LOC646808 ZNF395 RNF6
HERC3 CSRNP1 SKIC3 LPAL2 ACRBP CELF2 DEFB122 THRSP 241060_X_AT NAA35 VTA1 ZMPSTE24 SIKE1 MRS2 BF970185 TBX6 PPP4R3A T82147 NR4A3

Study: GDS2789
